Organism: Homo sapiens
Source: BioGRID ORCS
Library: Avana (CRISPRn, knockout, Cas9)
Format: Pool, negative selection
Genes scored: 17670
Analysis: CERES
Hit criterion: Score.2 (FDR) < 0.05
Study: Meyers RM (2017), PMID 29083409

Hits (1813):
RAN, POLR2L, SF3A1, EEF2, RPL12, PSMB3, YARS1, PSMB5, KPNB1, POLR2E, SNRNP200, PSMA6, CCT3, PSMA1, SPC24, SF3A2, TBC1D3C, RACK1, DPAGT1, ETF1, BUB3, ESPL1, SNRPF, PSMA3, RPL23,
RUVBL1, SARS1, NEDD1, TOP2A, TXNL4A, EIF2S1, COPB1, RPL11, CDC5L, PFDN2, SMU1, SNRPD1, RPL37, POLR2D, XAB2, PHF5A, ATP6V1B2, MMS22L, DBR1, HNRNPK, PSMD14, EIF3A, PSMD7, VCP, ISY1,
CHAF1B, DONSON, LTO1, AIRIM, LSM2, CWC22, INTS9, RPS13, KIF11, NOP58, FARSB, YRDC, COPG1, ATP6V1F, WEE1, PRPF19, CCT4, ANKLE2, RRM2, SF1, CDCA8, CDC123, RRP12, PRELID1, PRPF38A,
EIF3G, CPSF4, SRSF2, ATP6V0C, LRR1, XPO1, POLR2J, SUPT6H, LUC7L3, PUF60, CHMP6, PRPF31, EIF3I, SUPV3L1, NEDD8, PCNA, PDRG1, RPS20, RRM1, UTP4, SNRPA1, POLR3A, PAFAH1B1, POLR2I, PPWD1,
DDX49, WDR43, RPS16, PSMD3, POLR2A, ZNHIT2, SBDS, CDC45, CLTC, SOD1, RUVBL2, U2AF1, PWP2, CDK1, MASTL, SNRPB, SON, CARS1, TONSL, POLR3H, RPS29, COPA, VPS25, TUBB, SEC13,
HNRNPH1, NDUFS5, TUBGCP2, THAP1, KANSL3, GSPT1, ATP1A1, CDK4, RPL35, CCND1, NUDT21, FAU, ATP6V1A, UBL5, CIAO3, CDC23, SNRPD2, AURKB, RPL27, EIF4A1, PSMD6, NARS1, RPS11, RPLP2, CDK7,
TRMT112, MARS2, EFTUD2, PELP1, RPS6, SMC2, ZPR1, POLR1C, SNRPE, DDB1, SNU13, COPB2, UTP15, GRSF1, NDC80, BUD31, POLE, MRPL21, SS18L2, HAUS1, POLD3, SRSF3, RBM8A, ALG11, LSM7,
COPS5, RNGTT, CHAF1A, LONP1, NACA, TBC1D3H, GINS2, COPS6, DHX37, SF3B3, RPS9, TRNT1, ATP6V0B, RPL4, RPL7, ZMAT2, TFAM, RPL14, ARL2, COA7, DTYMK, EIF3CL, CPSF1, SRSF7, MAK16,
NSF, WDR5, CHCHD4, RPL19, KIF18A, TIMM10, URB1, RPL18, PSMB4, FBL, POP5, CDC27, NDUFA8, DNAJC17, INTS11, UBTF, PLK1, VARS1, POLR3K, RPL8, GRPEL1, SPC25, OSGEP, CYC1, SF3B4,
AFG3L2, DDX55, CYCS, EIF2B2, CHD4, COPZ1, RPL24, RSL24D1, GTPBP4, DDX54, CHEK1, PDCD11, BUB1B, RPL9, EIF3E, DYNC1H1, LRPPRC, SYS1, TBCD, CENATAC, NUP85, WDR75, PSMC3, ERH, PPP1R12A,
SAE1, DAD1, CDC16, ANAPC11, RPS19, CCT2, DDX10, QARS1, INTS3, GUK1, BUD23, GPN2, PSMA5, PRC1, MED8, WDR18, TOMM22, RAE1, CKAP5, PSMA2, PABPN1, NIP7, POLR1A, SRP54, PRPF6,
RPL10A, MRPL12, TARS1, MRPL43, PSMB6, SFPQ, SF3B1, POLR3B, PRPF8, ARIH1, SDE2, RPLP0, RPL32, H3C15, DHDDS, BYSL, RBM22, MIS18A, ECD, POLR2B, SEC61A1, NMT1, BRF2, NOP9, TRIAP1,
TNPO3, HNRNPC, YJU2, SNAPC1, CDC20, MTREX, EIF4A3, PCBP2, HSPA9, EIF3F, USP36, SPOUT1, NOC4L, HAUS5, COPS3, MRPL39, PSMA4, WDR82, SLU7, COQ4, ELOB, MTBP, MRPS23, TINF2, ZBTB11,
MED30, RABGGTA, PFDN6, TUT1, PSMC5, ATP5F1D, RPS14, MTOR, RPS28, TUBG1, RBM25, WDR55, TIMELESS, RPS18, MRPL4, NAPA, DDX56, RPS15A, RCC1, DUT, DNM2, RPAP1, ARCN1, SSU72, GGPS1,
WDHD1, RPL31, SRBD1, YKT6, ATP6V1G1, MRPS21, TIMM44, NCAPG, TXN, LYRM4, EXOSC4, RNPC3, SARS2, CTCF, TTC27, GPN1, RPS17, SF3A3, RFC2, HYOU1, IMP4, RPS3, ELP6, SF3B5, RPL27A,
EIF3D, ACTR2, SLC39A7, TAF6, HDAC3, UTP20, SUPT5H, RSL1D1, CAPZB, RPA1, ZNF830, DYNC1I2, NUS1, SNAPC2, TOMM40, U2AF2, KARS1, NFS1, RPL3, UBR4, POLD1, ARMC7, MRPL15, AARS1, DDX41,
RPL7A, GTF2B, SAP30BP, TRRAP, NDUFS1, ILF3, ELL, DYNLRB1, DDX42, RPTOR, RPP21, SF3B2, ISCU, MRPS12, CNOT3, INCENP, VARS2, METTL16, IK, HNRNPM, PFN1, RABGGTB, SNRNP70, SNRNP25, COPS8,
PRMT5, SNRNP40, HSPE1, CNIH4, NUP62, SRSF11, CDC7, PHB2, ROMO1, MRPL33, NAA50, TRAPPC3, NCBP1, CCNA2, SNRNP27, RPN1, PMPCA, EIF1AD, UBE2M, USP5, MAD2L2, NDUFB9, ATP2A2, SNW1, CENPK,
NDUFA11, RPS8, EIF5, TAMM41, ELP5, NUP98, NIFK, RPL36, GRB2, DHX8, DHX33, YARS2, ZNF559, NOL10, ABCE1, RPS2, HSPA5, POLR1B, LARS2, CFAP298, POLR2G, TSR1, MTPAP, RPS24, RPS15,
CHMP4B, SOD2, CENPN, EIF3B, KIF23, PKMYT1, SSRP1, CHMP5, PCBP1, MARS1, MDN1, CHMP2A, RPL17, WDR7, PAM16, WARS1, KRI1, RACGAP1, CRNKL1, XRCC6, VHL, PPP4C, NDUFS8, SART1, NELFB,
SRP14, VMA22, RBM14, RPL18A, RPAIN, MYC, RAD21, SNRPG, ARF1, MRPL57, BIRC5, CTDP1, CDC42, TBCB, PTPN23, MCM5, LSM8, PCF11, WDR1, POLRMT, PRPF40A, TOP3A, SPCS3, KMT2D, RPS25,
GMPPB, GPN3, MRPS6, ZNF492, UBE2N, RPS3A, ATP5ME, CIAO1, NUTF2, NOC3L, IARS2, ANAPC2, FARS2, NUP205, PSMD4, WDR77, SCFD1, MVK, RFT1, SACM1L, EARS2, DDX6, EIF2B3, PSMB2, GEMIN5,
TCP1, NUP160, NDUFB10, URI1, ALG1, SF3B6, BANF1, EIF4G2, IARS1, DHX15, GPS1, UQCRH, COX7C, THOC7, ALG2, SNRNP35, EIF3H, RFC3, HARS2, CDC37, FOXD4, HARS1, ITGAV, MRPL35, NCBP2,
SSBP1, PSMC6, USP8, DNAAF10, RBM19, RPS12, FDPS, NOP16, INTS4, POLE2, C9orf78, HNRNPU, C1QBP, RPA2, DTL, PSMD11, SQLE, NRBP1, MRPL10, STAMBP, NDUFA6, WBP11, KDM2A, PSMG3, NDUFA10,
INTS5, TIMM13, AFG2B, PHB1, TRAPPC5, BRD4, SYF2, ACTL6A, RBBP5, PRMT1, DPH3, EWSR1, TPX2, PAK1IP1, FBXO5, PRPF38B, RPP40, NDUFAF8, NCOR1, ATP5F1E, NHLRC2, ZNF207, PI4KA, NUP43, PPAN,
ELP1, RPA3, VPS28, TRAPPC1, OIP5, SBNO1, IMP3, TAF1C, NDUFB3, SAP18, CRCP, PTCD3, PMM2, PSMA7, COPS4, RPL23A, HNF1B, MVD, SLC25A28, HMGCS1, RAD51, PPP6C, INTS1, MRPS24, SNRPC,
KRR1, ST20-MTHFS, NAT10, CLP1, TRAPPC11, EIF2B4, NDUFB8, GLRX5, SNAPC5, COASY, ARF4, MRPL32, TBL3, KLB, CDCA5, MCM4, DDOST, MRPL41, JAZF1, ELP3, TBCC, EP300, PRPF4, GNL2, EPRS1,
MCM2, ILF2, MRPL38, AP2M1, MRPS16, SEPSECS, ATP6V1E1, PNPT1, MRPL53, VPS18, NUP133, ZBTB35, SFSWAP, ISCA2, DMAP1, RPS27A, MAD2L1, CLNS1A, ORC6, STX5, SART3, AURKA, MCM6, NPLOC4, SLC30A9,
COX6C, THOC3, KATNB1, BMS1, IPO7, TARDBP, PRIM1, HINFP, GAPDH, NUP58, MCM7, GARS1, NAA15, EP400, COG3, EIF2B1, UFM1, MRPL49, ECT2, AQR, IPO13, PMPCB, NOL6, DARS1, NDUFB6,
SNIP1, MED11, PSMD13, NUF2, UBA2, CHERP, MRPL16, RNMT, MRPL28, EMC7, WNK1, SMNDC1, EMC3, CDC6, CENPW, PES1, SEC61G, ELAC2, ZNHIT3, TRAIP, FAM86B1, PIK3C3, NOL8, RBM39, MRPL45,
PREB, SUPT16H, VMP1, PSMD1, CDK9, TRUB2, EBNA1BP2, NDUFB4, UBAP1, AGAP6, NRF1, MTF1, MRPL2, PSMD12, PPP1R8, SNF8, WDR74, PPP1R15B, SRRM1, EPN3, PDAP1, TFRC, WDR12, HIRA, BOP1,
THG1L, GINS1, PRORP, SHQ1, RPL38, RBMXL1, CHCHD1, CACTIN, RPL26, HAUS4, UQCRC2, METTL17, PSMC1, MED26, FERMT2, PTPA, TRAPPC4, VPS33A, SRP68, TMA16, OR1J1, CEBPZ, HGS, PGD, CHORDC1,
TSG101, VPS41, MRPL23, PSMG4, LSM3, DDX51, PSMC2, RPL37A, ACTR6, NVL, INTS6, DNAJC9, ZNF407, TSPYL5, RBM48, PRPF3, PLRG1, GFM1, CDT1, PTBP1, YJU2B, SNRPD3, HSPD1, UBE2I, MIPEP,
SMARCB1, PPARGC1B, RPP14, NXF1, CUL1, RTCB, TUBGCP6, UBC, CSE1L, SMC3, UBA5, PSMD2, AARS2, SARNP, CCNB1, NDUFAF3, HMGN2, ATP5F1B, TMED7, MRPL17, MRM2, PPA1, TPI1, UPF1, NUP93,
PPP1R10, NHP2, RBM17, API5, RPL15, AHCY, PSMB7, OTOP1, ZNF317, HJURP, NOP10, MAT2A, EIF6, RPL13, ATP5F1C, PPRC1, UPF2, BAP1, MRPS34, PSMD8, COA6, BORA, NLE1, MCL1, POLR2H,
RFC5, NUDC, CPSF2, GJA3, FDFT1, ALG14, LETM1, RPS23, CSNK2B, EEF1A1, PDCD6, RMP64, BCS1L, MED22, SETD1A, GBF1, FDXR, POLR3F, VPS51, DDX23, MRPS9, LCE1C, CCT6A, YY1, MIS12,
RPE, RPLP1, RPP30, KCMF1, POTEG, PARD6B, PMF1, MIS18BP1, EEFSEC, RANGAP1, IFITM2, MRPS11, POLR2F, TICRR, USPL1, XRN2, MYBL2, PPIE, ANAPC1, PPIL1, ARPC4, SRSF1, ELP2, PDCD2, PTPN11,
CSTF1, ARGLU1, NDUFS2, NDUFC2, EXOSC5, SLC7A6OS, UBA3, SENP6, CEP131, ALDOA, NRDE2, BRF1, GTF2E1, GOLGA6A, LSM6, TSEN54, NOP2, TRAPPC8, SPCS2, ANAPC4, DHPS, COX17, GGTLC2, IFITM3, GPX4,
EXOSC8, UFD1, SMARCA4, VMA12, NOL9, OR4F4, DDX18, KTI12, FIP1L1, CHMP7, AHCTF1, FAM25G, ACTB, RPL5, FNTB, GINS4, ATP6V1H, SNAPC3, AQP7, MNAT1, AP2S1, IPO11, UROD, MRPS31, CCDC174,
MFAP1, RBBP4, TIMM23, TMEM258, QRSL1, PRELID3B, DAP3, TARS2, KRABD5, MRPL13, RPUSD4, MRPS10, LINC03124, NDOR1, EIF3M, FMC1-LUC7L2, CS, MRPS5, TOMM20, MRPL20, MRPS27, PDE12, RPL6, SYMPK, POLR2C,
NDUFB7, COX5B, AGAP5, MRPL54, EIF4B, ZNF217, PGS1, VIRMA, CTR9, ANKRD20A2P, LSM4, PIK3R4, SMG1, KIN, CMTR1, TFIP11, MRPL14, MRPS7, TLN1, TIMCC, PAXBP1, DNAJA3, UQCRFS1, CPSF3, MRPL27,
WBP1L, FCF1, EEF1G, COQ2, NOB1, BANP, CLPP, OR7A17, TIMM9, COA5, CCAR1, UBE2L3, H2BC11, EIF4G1, PLK4, RRS1, TANGO6, ZMAT5, EEF2KMT, NSA2, OR7D4, CSTF3, MRTO4, DENR, NSUN4,
NCAPH, SEPHS2, SDHD, EFL1, NDUFS7, PLA2G10, HEATR1, FEN1, NUBP1, NUBP2, ZNF253, NCAPD3, XPO5, RIC1, PCID2, GTF2H4, TUBGCP4, CCNH, H2BC13, HSPE1-MOB4, RIOK2, TFB1M, RARS1, SLC35B1, TRIB1,
PAF1, GALP, DDX47, RRP1, ACTR8, RCL1, EXOSC6, TFB2M, POLR2K, MYBBP1A, RPL34, BCL2L1, MRPL55, ZBTB17, UTP3, NOPCHAP1, NUP88, RPS7, POU5F1B, GABPB1, NUP214, DDX17, THAP11, EXOSC10, GEMIN6,
XRCC3, ESS2, ARFRP1, HAUS6, VPS54, MRPS25, EIF4E, MTG2, ZNF284, STAT5A, ACIN1, ACLY, HNRNPL, SLC25A26, MMS19, RARS2, MCM3AP, CIAO2B, SIN3A, PSMC4, MCM3, IBA57, CHMP3, POT1, GFER,
RNPS1, TMED2, ETFB, PTCD1, PTPMT1, URB2, RPN2, TSFM, TMEM184A, REXO2, TAF8, MRPL18, ICE2, SNAPC4, ATP5MF, RCOR1, RPAP2, CNN2, ATF4, RAD51D, TRIM71, RGPD6, TUBGCP5, FOXRED1, CWC27,
ZCRB1, U2SURP, NOC2L, MRPL3, ZC3H8, RRN3, NPAT, EIF5A, KLC2, ARHGAP29, ERCC2, PNN, NDUFAF4, MRPL48, WDR25, PPP1R2, CUL3, CINP, NOTCH2NLA, EXOSC2, TAF5, SLC35G6, RCC1L, ANLN, SPTLC1,
ADSL, INTS14, HAUS3, SETDB1, MRPS22, RBBP6, TPR, PPP1R7, TTC1, DDX24, VPS52, ERAL1, RPL7L1, ATP6V1D, CENPA, ZC3H18, PSTK, MPHOSPH10, TNNT2, STRN, HYPK, MRPS14, HAMP, ALG12, SMG5,
OR5K2, POLR3C, NDUFV2, BCLAF1, NCOA6, CTNNBL1, METTL14, NCAPH2, WDR48, NAE1, UBXN4, MFN2, RBAK-RBAKDN, SDHAF2, SLC25A10, DCTN6, NDUFA2, DLG1, TRMT10C, GNB1L, RIOK1, TPP2, MRPL50, WDR3, FBXW11,
POP1, PARS2, BRIX1, MTG1, MTRF1L, URM1, FARSA, GNL3, KRTAP5-7, THOC5, COX6B1, SGO1, CDK2, INTS7, COG1, GFPT1, CCNK, TBCA, LARS1, ZNF763, KRT18, SKP2, ZFP69B, OR4F21, MEPCE,
MRPL19, SRP72, KRT10, TTF2, GAK, COX10, PET117, RBBP8, VPS13D, DDX20, RBM28, RBM4, GPI, DHX16, OR1E2, PKM, ATR, OR2A1, ZFP90, EEF1B2, UNC50, NOS1AP, KANSL1, CBX1, GET3,
PNKP, DDX21, ZNF254, CDIPT, C19orf25, NDUFAF1, NUCLEOLIN, EMC1, TMSB10, ZNF574, BTF3L4, SMG6, MRPS18B, MYO1H, CTBP2, NUDCD3, THOC1, CRLS1, HOXD13, APC, EIF1, MPI, SPRTN, PYM1, SINHCAF,
GTF3C2, GRWD1, CTU2, GTF2A2, RPL17-C18orf32, GTF2H2C, PHAX, NBEAL1, NOL12, ZNF382, SEC16A, NOP14, SMC4, PYROXD1, PGAM1, POLR3E, SLC25A3, UQCR10, DNAJC8, UTP23, CEP192, ESF1, TBC1D3B, NOP56, OLFML3,
EIF2B5, LRRC37A3, C1QTNF4, TOR2A, H3C13, NELFA, ATP6V1C1, GABPA, KAT8, SMN2, CDC40, TTK, FAAP20, SRRM2, LENG8, PDE4DIP, COPS2, DHX9, INTS8, STX18, MRPS2, COX11, TEPSIN, POLR1F, CHMP1A,
PRRC2A, MLST8, USP37, EIF5B, SLC9B1, ARPC3, NAA25, ACO2, COQ7, GMPS, RAC1, JMJD6, SERBP1, ZNF506, CPSF6, KEAP1, PPIL2, AURKAIP1, KCTD10, MRPL37, HECTD1, MRPL46, FUBP1, POLA2, ARMC6,
MRPL34, TKT, KLHL11, FOXK1, TIMMDC1, SKIC8, FDX1, MANF, YBX1, PC, COG2, OR6F1, UTP18, IYD, ZNF442, RUMY2, TAF7, NUP155, CDK11A, SMARCE1, MED4, STIL, CENPE, INTS2, ARID3A,
MAFF, KAT5, TUBB8, GATAD2A, RPSA, BCL9, ABCF1, TRIP6, MOCS3, SAP130, USP39, INS, DCLRE1B, SCAF4, NGLY1, RPL41, DDX11, NUP153, AFG2A, FLI1, MRPS18A, CNOT9, DBF4, SDHC, RTEL1,
DNAAF5, METTL3, RAB6A, TUBGCP3, EXOSC7, CIAPIN1, NFYC, RBM42, MICOS10, LSG1, MRPS30, MRPL30, ZNG1B, SEH1L, UBR5, RPP38, PPY, ITGB5, CACNB3, SEM1, SRRT, VPS37A, UQCRB, GTF2H1, ORC1,
SDHA, KRTCAP2, SRFBP1, DR1, SRSF10, CDC25A, PFDN4, TGIF2, NOP53, NPM3, TMED8, PSMD9, TICAM2, MST1, CHGA, GSTT2B, MTERF4, MKRN1, COQ6, RINT1, SDHB, COIL, RPS19BP1, TFAP4, MYADM,
MRPL36, DHX36, CPNE7, UTP11, CDRT15P3, SPDYE1, BARD1, WDR70, SLC31A1, IPO9, RPUSD3, CENPS, MED17, MRPL40, TXNL4B, NDUFC1, NCAPG2, DDN, RILPL2, SLC7A8, PRKAR1A, GTF3C6, RNF20, KRTAP4-2, ANKRD11,
ARPC2, LRRC37B, RPL36AL, TUBB3, OR2T4, PPP1R11, TIPIN, WDR46, TPT1, YAF2, POLR1E, STRAP, NUCB1, TMEM170B, AHCYL1, KANSL2, NCAPD2, GTF2A1, KRTAP5-9, ATP5F1A, TOPBP1, TERF2, MIMS1, PPIL4, LSP1,
NPB, OR1D2, CCT8, ACTR10, GOLGA8K, MRPL58, NUDT4, DRG1, CARS2, SLC39A5, TSEN2, OR8D1, FAM133B, HCRTR1, MED18, OR2T3, MATN3, ITGB7, PISD, LPA, RPS5, COXFA4, JHY, NOL11, SYT1,
RPF2, DDX27, HSCB, SKP1, CFD, ZNF480, UTP6, TGIF2-RAB5IF, ACTR1A, OR4S1, NAGLU, FABP5, TEN1, HLA-C, MED6, TFDP1, NPHS1, DPY30, UFL1, EXOC2, ARRB1, YBEY, TAF10, SDC1, OGFR,
HSD11B1L, ARL4D, PCNX3, CXCL14, CRIPTO, HECTD2, NOM1, ATP5PO, PPIH, CMPK1, ABHD17A, NMD3, BUB1, SOX10, RPIA, ZNF816-ZNF321P, NMNAT1, MGAT1, OSTC, SLC25A19, ARGFX, VPS45, EGLN2, PSMG2, ZC3HC1,
OR51E1, FOXL2, EXOSC3, SPATA31A6, FRG2, FASTKD5, RAD52, TUFM, DOHH, HEMK2, PPP4R2, SMUG1, CENPT, GTF2F2, ASB4, ATP5PB, TIMM29, HNRNPCL1, STIMATE-MUSTN1, NBPF11, ZNG1C, ECSIT, ALYREF, NUP107, ATXN7L3,
GADD45GIP1, CENPS-CORT, RRP7A, ZNHIT6, OR4C6, RICTOR, NCOA4, ANAPC5, HMGCR, PDPK1, MTRNR2L1, CTDNEP1, PLEKHG3, PDGFRA, PPM1E, ALG1L1P, H2BC6, NPM1, ANAPC15, PPME1, PRKRIP1, TELO2, POLD2, XRCC5, TUBA1C,
TEF, DHX30, KRTAP9-4, NDUFB2, DNM1L, NBPF3, PPAN-P2RY11, LTV1, RMI1, PI4KB, ZWINT, RFFL, NFYB, SUGT1, TGFBRAP1, FAAP100, GEMIN4, OR7A10, DCTN3, BTBD9, SUDS3, RBSN, MASP2, RER1, ZW10,
CCDC144NL, YAE1, POGZ, TRPM7, CCT5, WSCD2, SMG8, ZSCAN20, KIF20A, SLX9, MRPL47, STRIP1, SMARCD1, NPIPA1, NDUFAF7, YPEL5, ELP4, TUBA1A, TPM4, TRPV3, CWF19L2, CENPX, NUBPL, UQCRC1, PIP5K1A,
RNF14, COPE, GEMIN7, CDC73, RBM33, GTF2H3, OR8A1, LIG1, AKIRIN2, NKAPD1, RRP9, DDX19A, POLR1H, ZNF468, ZNF236, CLASRP, NAPG, RSRC2, EIF2S2, PMVK, CCDC86, CHAMP1, TGS1, NUMBL, PSMB1,
MRPS17, CTAGE9, PPIA, ARF3, RAD9A, BPTF, RANBP2, CSNK1A1, WARS2, TSLIG3B, DERL2, MXRA7, NELFE, SLC25A1, DDX5, TBP, GATC, USH1G, SDAD1, RPAP3, STEAP3, BRCA1, PPP1R14B, CTPS1, RTRAF,
DSN1, DCTN1, GLTPD2, CCDC9, KIF14, TEX10, CAND1, DIS3, MTRFR, RTF1, AXIN1, PSME1, COX19, TNNT1, PRSS50, WDR83, MTRNR2L6, SETD2, CFLAR, TUSC3, CHTOP, RTF2, FBLIM1, MYCBP, H2BC4,
FKBP3, CASZ1, H2AC4, RSAD1, SASS6, EMC4, MICOS13, ATP5MC1, OGDH, CARD10, KCNA10, PABPC1, DCTN5, ZNF728, PRAMEF17, USP7, TAF1B, GPR17, DPY19L2, H2BC14, MRPL24, ZNF676, UBA52, TMT1A, EXOC7,
RPL30, TRMT5, XPNPEP3, PRAMEF12, RAB7A, TLCD5, LSM12, SPDL1, BDP1, NUP54, NPEPPS, PRAMEF6, CADM4

Screen: Cell-essential genes in Fu97
To identify gene hits at an FDR < 0.05, ORCS estimated FDRs for the CERES Avana dataset using customized gold-standard positive and negative sets of genes. The custom positive set included genes essential in at least 90% of cell lines in both the CERES Avana dataset (PMID:29083409) and the 10 lines included in Bertomeu et al. (PMID:29038160). The custom negative set included genes essential in zero cell lines from one of the two datasets and in <=10% of the other dataset.
Cells: Fu97 (Gastric Cancer Cell Line)
Setup: Timecourse, 21 Days
Phenotype: cell proliferation
